Gene set: CRCGN016_MCF10A.TP53.M_24H:L11
Species: Homo sapiens
Database: Harmonizome dataset Carcinogenome Chemical Perturbation Carcinogenicity Signatures
Description: disulfiram 33.27 um perturbation at 24 h in MCF10A.TP53.M (Carcinogenome)
Set type: small molecule perturbation
Association: gene-small molecule perturbation associations by differential expression of gene following small molecule perturbation
Measurement: gene expression by L1000 assay

Increased expression (1000):
GADD45B, HSPA1A, CEMIP2, TRIB1, DNAJB1, ID2, FOS, HMOX1, PTGS2, ALDOC, CHIC2, DNAJB2, EGR1, RNASE7, PPP1R15A, HSPA1B, CADM1, HSPA6, SERPINE1, TBPL1, STK10, PMAIP1, WIF1, ARC, E2F2,
CXCL2, COMP, ID3, ALAS1, IL1B, IER5, CHAC1, ADRM1, SQSTM1, MRPL18, CLDN14, INHBA, FAT1, ARID5B, CCL3L3, RBM22, PAF1, SLC35B1, FOSB, RND1, NFKBIB, CTNNBL1, IFNG, ABL2, NOSIP,
HSPA8, UBQLN2, UBQLN3, BAMBI, ATF3, SH3BP5, GPR85, RGS16, BRDT, IER2, MMP1, LGMN, RPS6KA6, CCDC181, EIF5A2, H1-5, H2BC3, PFKFB3, ADAM2, PPY, SLITRK2, SSTR1, ARMCX5-GPRASP2, RTF2, CSN1S1,
CNGA3, TAF13, TCP11, KIT, FGF8, PHF14, PDHA2, ZBTB10, PPP4R4, ANKRD7, TSSK2, PCDHGA11, NPHP1, FEZF2, PKD2L2, DOT1L, NRDE2, GALR2, LALBA, KCNV2, HSPA2, JMJD6, CBR3, KDM4D, SERPINB8,
CRYBB1, CYLC2, FRS2, ZNF549, TOMM34, GSC2, FBXO24, CEP97, IRGC, GJD3, RMC1, TSBP1, LRCH1, KIF26B, ZFP69B, RAP1B, CYSLTR1, PGK2, LCOR, ZNF10, LDHAL6B, IST1, ANKS1B, ADRA1B, FAABTP,
GP6, PLCH1, MLNR, H2AC4, MMP10, SHH, MACO1, ICAM5, RHD, TEX12, RFX4, PTHLH, SCRT1, SPATA1, VCPIP1, ZNF471, LPA, CAPN11, IFNA8, NACAD, ZNF674, KIF24, AKAP4, ALOXE3, RFPL1,
CHRNB4, THAP9, STON1-GTF2A1L, KRT34, HPGDS, SPATA31C1, PAPOLB, NEUROG2, SLC5A4, GCC1, PURG, TEX10, ATG101, PCDHB8, ZBTB33, TAPT1, MORC1, TMEM40, SCG5, GPKOW, MTHFD2, GUCY2F, DHX38, OR1D4, TMOD2,
ZNF473, CRX, SLC25A31, SLC7A2, FOXD3, CRYBA4, IFNA5, BMP8B, PITPNM3, NMUR1, PTPN21, H3-4, SBSPON, AANAT, GK2, PODNL1, FAM13C, CRB1, MAGEC3, TREX2, OMP, C8G, NUP93, GLRA3, PRDM9,
DDX4, AIPL1, SLC35F5, MCOLN1, LIN37, PDE12, ZNF780B, CCDC121, SOX14, H3C7, TNP2, CXCL3, SKIL, ZNF81, SCN11A, ANP32D, FOXD2, TTBK2, SPHK1, MTRF1L, PIWIL1, GNAT2, MMP3, WRNIP1, SPO11,
ZXDA, TRPC5, IFNA2, ASCL2, ZBTB7C, FSCN2, TULP2, RAVER2, PPP1R2C, KIAA0408, UBXN1, AGBL3, GABPB1, SLC38A12, ZNF460, GNGT1, SH2D3C, GSDMB, ATXN3L, CFAP46, IMPG1, F2RL2, RXFP3, ZNF80, IFNA1,
CD72, ZNF214, BMP2, MLLT1, DHRS2, C1QL1, PSMD2, ADAM29, NEUROG3, ST8SIA2, GRIA4, KCNE1, TMEM156, MYCT1, OR10H2, TLX2, TIMP2, ZNG1A, ZNF345, RBMXL2, IFRD1, TSSK1B, FGF5, CNMD, NLGN1,
ERO1B, TXNL1, SPACA1, RLF, SYNGR4, PDE6C, BTG4, ZNF391, MAGEB3, GPR63, KCNA1, NOX3, SART1, ANGPTL2, UGT2A1, GARS1, YOD1, OR11A1, POU1F1, GPER1, USH2A, MAP1LC3B, ZNF234, CFAP43, BMP15,
MROH9, MGAM2, ADCYAP1, GCM2, RAD21L1, H1-3, HAO1, DAZL, SPATA17, DCC, MAFG, PPM1E, SH3TC2, ZFPM1, DGKE, EXO5, DYRK3, OR2W1, PPP1R14D, CRYBA2, GLI2, ACR, LRP1B, H2BC12, GRID2,
TAS2R3, SLC25A30, PPARGC1B, ADAMTS6, SLC9A3, ABCD2, NPBWR2, KRTAP2-3, CCT8L2, GRK4, CCDC144A, ZNF440, SNTG2, GPR176, AP4E1, KCNJ10, GRIN2D, RAG2, PLA2G2F, RFX3, FSHR, SEMA3D, P2RX3, ZNF225, CCRL2,
CRYBA1, ADGB, CNKSR2, POU4F3, IL37, UBE2L6, PSORS1C1, MSX2, ZNF155, TSPO2, GJA9, TLL1, ETV2, NMBR, MYEF2, TIGD6, RAB3B, ZNF235, GBX2, DNAJA1, MAGIX, PDE6H, PYHIN1, CTAG2, RGS2,
ST8SIA3, ADRA1A, TBCEL, EFNA2, MON1B, HIC1, ZNF749, CPAMD8, BCO1, LOC100996750, PLA2G15, PLGLB2, SLC2A4, RPA4, H2BC14, ZNF682, CDH9, OLR1, TACR3, SYNC, SHCBP1L, DNAJC28, PCDHGA1, S1PR5, RHAG,
NUDC, CRISP2, SNAI1, CCL23, SORCS3, ZRSR2, GSG1, IL2, CDKL5, FRMPD1, H2BC15, ELOA2, NPVF, ICAM4, CPSF4, PLA2G2E, AMELX, CTAGE1, KRTAP9-9, PCDHA9, AIFM2, ADAMTS20, CABYR, EPHA5, CFAP68,
MTNR1A, ADCY10, OR1A2, OR2F2, PCK2, GRIK3, USP53, CCNA1, DNMT3A, PDPN, SMAD7, GFM1, H4C7, BRSK2, LMTK2, KRT36, B3GALT4, KERA, CDY1, GPR68, GTPBP10, POU3F2, CNTNAP3B, LOC128125814, TSKS,
TEX28, NALF1, IFNW1, PBOV1, H1-1, H1-4, KRTAP1-1, OR2J2, LRIT1, CD2BP2, LGALS4, VPS50, BACH2, RNF17, ACOXL, ZNF668, RHCE, QPCTL, C6orf89, LINC02854, CCL15, FOXF2, VN1R1, CBARP, TES,
EDN1, MC3R, NHLH2, JUN, P2RY4, SSX1, FGF18, GLRA1, RORB, EPHA3, COPZ2, LOC100652777, SCG3, H2BC17, RELB, MMP25, TRIM49B, TRPC4, BMP8A, XCR1, ARHGEF26, KATNA1, FGF16, COL19A1, CDKL1,
IL4, ESS2, SPIN2A, TRIM36, KANK3, TEX14, ZNF362, RAB21, FGF22, RASAL2, CHRM2, LRRTM4, MCF2L2, MAFF, KNL1, ZNF287, DRD3, CCL4, KCNIP1, HSFX2, SPTA1, ADAMTS2, SELE, HID1, OR7A10,
ATAD5, OR10J1, ZNF34, IGFBP3, PDCD1LG2, ZXDB, SPICE1, ZNF157, OR3A1, FETUB, EXOC6B, SLC4A8, FAAP20, FRMPD4, ILKAP, DRAP1, FOXD1, TLX3, MCUR1, PPEF2, TRIM49D2, NPY4R2, ZNF778, ZPBP, USP29,
MTMR10, IER3, PTPRC, TUFT1, NHERF4, SLC38A2, KRT35, GLP2R, GHSR, ID1, RALY, AJAP1, ZNF407, SP4, DCAF1, ATOSB, NR0B1, CYTH2, KCNJ14, TSSC4, IL11, EN1, TNN, PLSCR2, REXO5,
ALX4, TRAPPC6A, MMP23B, KLHL25, B3GALT2, VHL, ARPC2, HOXD12, PIGU, GCNT4, RALA, MPL, CSNK1E, TAOK1, CYLC1, PRAMEF13, GOLT1B, PCDHA2, KCNH6, CLEC4M, FAM135A, ZFR2, SH2D2A, SMURF1, FHL2,
USP36, GNRHR, PAX4, ZNF550, SCGB2A2, CDH20, ZNF254, USB1, TNFRSF6B, CDKN2C, ETV3, TTPA, INHBC, H2BC11, P2RX2, GPR75, SWAP70, BAG3, H2AP, GPR135, GPR25, HCN4, B3GALT1, KCNJ3, UBA52,
GP9, FBXL12, ART4, HERPUD1, CMKLR2, DIAPH3, KRT33B, MFAP3L, OR2B6, DLL3, NSUN7, ANGPT2, DDX27, TREH, BTC, TBR1, MBTD1, LGALS13, KRTAP1-3, HOXC5, GALR1, NRIP2, BTK, PPEF1, PCDHA3,
PTTG2, PIK3CA, DRD1, TTC22, GC, KISS1, CHRNB3, SAGE1, NXF3, TPO, AEBP1, POU6F2, ISG20, LRFN3, ENPP1, FGF20, IL17F, CACNA1C, PPARD, CYB5R3, H1-2, OR2H1, ELL, SIGLEC8, ZNF221,
IGF1R, KIRREL1, ZNF222, SLC28A2, IPO13, TAF7L, SPMAP2, SMR3A, CSPG4, FNDC11, SOX4, BRD2, ZBTB3, TEX13A, BUD31, SNIP1, NTN3, NFKBIE, APCS, NOL10, SPSB1, NGF, LRTM1, SPATA31A3, FKBP6,
ADAMTS3, EMC10, PPP1R3A, ZNF257, CRYGA, VSIG2, DNAJC6, IL23A, TEF, ZP2, TP53BP2, ONECUT1, RASL10A, GID4, ACRV1, KRT12, GRB7, AQP8, PHACTR1, MICAL1, GRIN2A, TNFRSF11B, CFHR5, OR10C1, VENTX,
MC5R, ZNF423, ZNF696, DKK3, ZNF821, INHBE, TAS2R10, GPR173, COL8A2, HTR3B, OR3A2, H2AC7, DNASE2B, ATOH1, EIF2B4, ARHGEF2, SCIN, GPR50, CASS4, PRKG1, CNTN6, OPN1SW, CMA1, SOX1, RFNG,
BMP10, CIRSR, LGI1, CDX4, A4GNT, KPNA5, FZD8, RUSC2, CNNM2, DLX2, ZNF212, KIAA1614, MPIG6B, UST, BNC1, CABP5, ZNF675, TMEM223, KLHL11, OR1E1, GRIK4, WDR46, GYPE, VPREB1, BARX1,
DNAI4, MRTFA, HOMER3, MS4A12, IRF1, LPAR4, R3HCC1L, ARID5A, CCDC40, LIMS2, BABAM1, ANKRD37, PCDHGA9, DLX5, GAPDHS, TRPC3, HCRTR1, POU3F4, ARL4C, H4C15, ZNF8, NTN1, MAP2K3, DNAJB4, AFF3,
KDM6B, INSL6, COL9A1, JPH3, OVOL3, KLK15, FAM76A, DAPP1, LRRC2, RAD51B, OSER1, SCN9A, JCAD, RPE65, CDC14A, CCL20, LBP, CNGB1, WNT2B, DNAJA4, FST, H2AC19, PIGA, SCN10A, SOX18,
CBLN1, TLL2, RUBCNL, FOXB1, GRM7, SYNPO2, LHCGR, DUSP21, TBCB, ZNF343, ATP1B4, USP47, UGT2B4, CHD6, TAS2R9, SAP30L, DNAH17, BMP7, E4F1, NRXN1, ACTL7B, SLCO1A2, NOVA2, CSRP2, TRIM58,
SLC16A8, MGAT4C, OR2J3, S1PR2, YBX2, PCDHA6, KATNB1, ARMC9, MCHR1, CSTF2, WNT6, MED25, AKAP3, EGR3, CARS1, NXPE4, FOXL1, PRR13, IBSP, GFI1B, CA5B, PRM2, COLEC10, PPP1R13B, PRDM13,
NABP1, TAS2R7, SOX5, COL17A1, RARS1, ZBED2, ENTREP2, LAMB4, GALNT8, COQ8B, AKAP12, TBX1, RRAGC, SLC19A3, SNTG1, GRAPL, NUCB2, MTMR7, MSH4, NTNG2, LYZL6, PRRX2, PAX3, ARPIN-AP3S2, IL12B,
ATP8B3, CLDN11, GNAT1, POU3F3, AVPR1A, HES2, PLAAT2, RAP1GAP, RNASE12, CUZD1, GRM5, GABRG3, CDON, ADARB2, RCVRN, IL9, GPR137B, KRT8, CRLF2, STX4, H2BC4, OPRD1, CNOT4, ATG16L1, FOXH1,
PTGDR2, TEP1, UROD, CREB3L1, AP1G1, CNTN1, MUC2, CRHBP, MEAK7, TAS2R1, CYP4F11, THPO, CPLANE2, TAS2R16, ACAN, BICDL1, PRDM10, GNG13, TRIM46, PRH1-TAS2R14, FYN, GHRH, EML3, APOL5, DMRT1,
KCMF1, CPA1, TGFB1I1, PRKACG, PTK2B, UFD1, HAPLN1, OLFML1, DDX25, FAM163A, KMT2D, SPTLC3, RNF25, IKZF3, ANGPTL3, PAGE1, KCNK12, ADAMTS12, WNT3, DDX49, LILRB5, CDK11A, HOXD9, GATA1, ASXL3,
ZC3H12A, PAOX, TAS2R8, UPP1, MASP1, HOXB8, RGS9BP, FGF3, TDRKH, CD69, HSD17B6, PRSS50, TXNL4B, THSD1, LRRC3, PSPN, PSMD9, SUSD5, ARHGAP28, KLRC4, PCDH11X, SHOX2, EXOSC4, CCNL1, NOCT

Decreased expression (703):
MSMO1, UQCR10, TIMM9, HMGCS1, SESN1, ANKRD10, PGM1, COG2, ADI1, OXCT1, TSPAN6, IARS2, OXA1L, NNT, PSME1, NUP133, CPNE3, SUCLA2, HOXA5, PRPF4, NIPSNAP1, INSIG1, SDHB, FASTKD3, TOP2A,
DCK, PYGL, APPL1, HDAC2, CDK1, CHMP4B, SLC30A9, UBE3C, TARBP1, PCBD1, MYC, CISD1, LDHD, CRTAP, CSTF3, S100A4, LBR, ANAPC1, HSDL2, GTF2A2, GET1, B4GAT1, XPC, RSU1, TSEN2,
ASAH1, BACE2, COQ2, TCTA, AP5M1, CLPX, IDH3A, PMS1, NCSTN, SYPL1, BLCAP, KIF20A, NIPSNAP2, UBA3, DLGAP5, GMPR2, AKAP11, TMEM187, TMEM165, THTPA, FKBP3, SEMA4D, SLC29A2, PEX19, ZDHHC6,
MRPL3, TMEM267, HACD3, UFM1, TM9SF1, GRWD1, SDR39U1, TIA1, POLE2, PARP4, SUCLG2, UBP1, NSDHL, INPP1, ELOVL6, KIF14, NISCH, NDUFA8, ASCC3, CCNA2, PIP4K2B, TMEM43, PAXIP1, MAD2L1, C1GALT1C1,
SLC41A3, ACADM, PPIC, IDE, ALDH3A2, HEATR1, AUH, ITGAE, ICE1, SLC25A46, ANXA2, NACC2, HDHD3, LRBA, SGMS1, MICU2, ANXA7, LYRM2, ABITRAM, SEC23A, YME1L1, MDH1, ANKRD17, SMARCD3, ETFB,
UBR7, SPTSSA, PSRC1, GSTA4, TSC22D3, TMOD3, INTS14, TCEA2, CAPN7, C2CD5, PHKB, SDHD, ALG6, DLAT, MCM9, FBXO34, BRD3, CRYZ, PHF11, ABCE1, BRCC3, GYS1, ACTR1B, PTCD3, MRS2,
MYO5C, NDUFA7, FPGS, IMPA2, CCNB1, PRCP, CASC3, OXSM, RMI1, TMX1, NECAB3, ZNF189, ARPP19, SLC37A4, RBM47, BRIX1, SH3YL1, SUOX, ANP32A, NEK9, SDHC, MRPS27, CETN2, CCNB2, ZBED5,
NSMAF, NDUFS1, BBS1, TFB1M, DHCR7, ADGRE5, MED4, XPA, FASTKD1, CD46, SH3D19, PRDX5, PHF2, STX17, DDIT4, ZBTB24, CKAP2, MAPK9, MPZL2, PRPSAP2, DAG1, GOLPH3, THOC7, AMDHD2, FAM216A,
TMEM260, METTL8, WFDC2, UFL1, ENDOG, HADH, NPR2, TMED10, ERO1A, PDHB, SELENOF, SLC25A12, IPO4, SREBF1, TCFL5, FDFT1, MPZL1, RBM23, MOAP1, ICAM3, HMGCR, PRMT5, CST3, WDR43, CEP55,
CDK4, ACP6, PLS1, ZNF185, MECR, GALE, LOC128966570, NUP205, RAB4A, RXRA, ANO10, ECH1, RHOT1, MICALL1, TM2D3, DEXI, SKIC3, POLR2M, EAPP, SPTLC1, ATP6V1A, LOC112694756, PTER, PTGES, PCCB,
SRPRB, ST20-MTHFS, BIRC5, KYAT1, NPM3, MFN1, COMMD8, TASOR2, GRHL2, NLRP2B, CRYL1, ICE2, MARCHF7, FKTN, SLC25A11, SACM1L, TP53, SPG21, GNPAT, EXD2, ACYP2, BTN3A2, MSRB1, WASHC4, CUTC,
CNIH1, UCKL1, ZZZ3, ATMIN, ATP5MC1, SELL, LYPLA1, ZNF443, FAM20B, ALG5, CPVL, GALNT11, MTARC2, SDHAF3, HSD17B7, ZNF672, NPC2, TMCO1, GRSF1, RPRD1A, POLE3, RCBTB1, ABCB6, TGFBR2, TXNDC9,
ASF1A, AZIN2, PGRMC1, TSKU, CDC50A, TTC3, TASOR, TMEM168, MFF, GTPBP8, ZNF106, PAIP1, CARS2, ARMCX5, INTS3, DNAAF2, COASY, LY75-CD302, CHEK2, FLVCR2, THRAP3, DEPDC1, CD58, MCM3, ACSL1,
GSTP1, MRPL33, ARHGEF3, SETD3, HEATR3, TSNAX, PRKCD, TMED7, PDSS1, PEX11B, FCER2, SLC22A5, SAR1B, MEMO1, TRIM44, CDC25B, TLK2, PUM2, ARL6IP5, KDELR2, MIS12, UQCRFS1, PALB2, ATP5MC3, SLC19A2,
TMEM126B, PPA2, ZNF318, HSD17B11, GTF2H5, CLIP1, SRP9, NAA35, DUS1L, RPH3AL, FLOT2, REV3L, RWDD1, CCNB1IP1, HAUS4, CCNG1, PARG, SPPL2A, ABCF3, MGST3, LAGE3, AFG3L2, RCOR3, RCAN2, TCTN3,
PCYOX1, AKAP10, ECD, POGK, MOGS, DNAJC15, FBXL5, DNAJC24, LGR4, KIF1B, TTC19, TRIAP1, NDUFA3, ZXDC, CDK20, CDK2AP1, TGDS, ALDH18A1, FKBP5, ESD, HACD1, TINF2, BSPRY, ATP5PO, MAP2K4,
SNUPN, TMEM33, PROS1, TRAK2, EXOSC8, UBA5, PRMT3, XPO1, SCARB1, REEP5, MLEC, PRPF39, GTF3A, RPA3, THEM6, MRPL12, GPD1L, MYOZ1, LYSET, DSG2, VBP1, TBC1D3G, DFFB, PIAS3, NEDD8,
MRPS33, TMEM14A, MRPS7, LY6D, CLTC, SEC61A1, MPC1, SEC23IP, MRPL17, GLB1, CD151, TMEM38B, SCGB1D1, GCSH, RUSC1, TNNI2, CAV3, SCYL3, CPPED1, NT5DC2, PHYH, ASAP1, TRIM16, NCOA4, CD302,
MYL5, TRMT11, GFUS, PSMB5, BTBD1, F8A2, DNAJC10, TRIM22, SUV39H1, STAT6, DERA, PIGK, MYL1, SLC25A36, PIK3R1, UBE2D1, AGPAT5, CDCA3, SMARCD2, MRFAP1L1, RNF103-CHMP3, TCERG1, MTO1, DPH2, NME4,
MBTPS1, SKIC8, ATRAID, PISD, RIOX2, PSIP1, DNM1L, KRCC1, VPS45, ARFIP2, FNBP1, NOC3L, ARL5A, LGALS3BP, DPY19L4, UBE2K, GTF3C2, SLC38A6, P2RY2, SLC30A5, COX16, OSMR, TNNC2, BST2, NUP210,
ADO, TBC1D9B, PUS7L, PRKDC, GCLC, UXT, MRPS16, NMI, DCAF6, FBXL4, GPHRA, CHL1, PAFAH1B3, CTSH, EXTL2, MGST2, PFAS, DNAJC13, KANSL1, PRKCH, SUPT16H, METTL18, REPIN1, SUB1, HIGD1A,
PEX10, CTNNBIP1, IPO5, NOL8, AKR1B10, TMPRSS11D, ERMP1, SVIL, U2SURP, WDR6, RDH11, CREG1, CIDEB, TIMCC, RABIF, SLC12A8, DMXL1, RAB25, CASP3, NEMF, DBF4, APEX1, COA4, HADHB, SLC25A40,
PAICS, ATP5MJ, NCAPD3, AACS, SLC38A10, PILRB, HYAL2, ATRIP, FAN1, SLIT2, FOCAD, TOMM6, IQGAP1, PSMD5, MTX2, AGPAT1, SLC2A4RG, SCRN1, RYK, NUCKS1, SLC25A2, EPHB4, CLSTN3, ANKRD49, PSMG1,
KLHDC2, MDN1, RIDA, PGAM4, TSPAN3, ELAVL1, IDH1, LAMA2, CCDC6, SLC25A24, CYFIP2, CAPN2, DCPH1, ABHD10, PRELID3B, SPDL1, ZNF274, VWA8, VPS28, ADSS2, TM2D1, CLUH, SNX5, DOLK, ACTA1,
WASF3, CAAP1, HLA-DRB4, PMF1-BGLAP, RNF220, ATP5F1C, MX2, UBE2E1, VAMP7, RUVBL1, PSMA3, PCNP, GRB14, SHPK, LAMTOR2, WDR12, MKRN2, IL2RB, ATP5PB, COMMD10, TFAM, CYCS, TRAPPC3, SYNGR3, SGPL1,
TKT, MRPL15, WDR11, CCR7, CENPA, ECPAS, RAD23B, VRK1, ARPC5, CD320, MCCC2, ZNF783, TOP2B, NUDT15, ENTR1, COX5A, MAP3K6, EPRS1, SECISBP2, TACC3, CADPS2, TNK1, TDP1, ACYP1, HDGFL3,
ZNF552, MEFV, PTPN3, RESF1, GABRE, GEMIN2, TTC13, ZMYM1, PNISR, DDB2, FBXW2, ATP5F1D, SAMHD1, CD164, SKAP2, ESRP2, SERBP1, COQ4, SET, POGLUT1, PSMD10, STUB1, TUBGCP4, GSTK1, ACSL3,
TMBIM4, NCOA1, TM9SF3, ARGLU1, PRUNE1, IFITM3, CPOX, USP14, PPP1CB, ANKFY1, TEFM, B4GALT3, MOB1A, RPL36, SLC33A1, LCMT2, FNBP4, DNA2, ZNF32, DPP8, NIT2, STMN1, REV1, MTARC1, RMDN1,
ADH5, RAB33B, SLPI
